BRD-K72636697_QL-X-138_HEPG2_24_h_1.11_um
Homo sapiens, Harmonizome dataset LINCS L1000 CMAP Signatures of Differentially Expressed Genes for Small Molecules

Set type: small molecule perturbation
Association: gene-small molecule associations by differential expression of gene following small molecule perturbation
Measurement: gene expression by L1000 assay

Increased expression (52):
- VIM (vimentin)
- KRT18 (keratin 18)
- CRIP2 (cysteine rich protein 2)
- DSP (desmoplakin)
- NETO2 (neuropilin and tolloid like 2)
- MT1X (metallothionein 1X)
- IER3 (immediate early response 3)
- GADD45B (growth arrest and DNA damage inducible beta)
- PHLDA2 (pleckstrin homology like domain family A member 2)
- NR2F2 (nuclear receptor subfamily 2 group F member 2)
- MT1F (metallothionein 1F)
- RAB25 (RAB25, member RAS oncogene family)
- MT1G (metallothionein 1G)
- KYNU (kynureninase)
- PTCH1 (patched 1)
- ALDH1A2 (aldehyde dehydrogenase 1 family member A2)
- S100A7 (S100 calcium binding protein A7)
- DUSP6 (dual specificity phosphatase 6)
- UCHL1 (ubiquitin C-terminal hydrolase L1)
- POSTN (periostin)
- CRABP1 (cellular retinoic acid binding protein 1)
- TRPS1 (transcriptional repressor GATA binding 1)
- RBM47 (RNA binding motif protein 47)
- PHLDA1 (pleckstrin homology like domain family A member 1)
- CCN2 (cellular communication network factor 2)
- H2AC6 (H2A clustered histone 6)
- MT1H (metallothionein 1H)
- NT5E (5'-nucleotidase ecto)
- LEF1 (lymphoid enhancer binding factor 1)
- MT2A (metallothionein 2A)
- MT1HL1 (metallothionein 1H like 1)
- ICAM1 (intercellular adhesion molecule 1)
- TM4SF1 (transmembrane 4 L six family member 1)
- AQP3 (aquaporin 3 (Gill blood group))
- QPCT (glutaminyl-peptide cyclotransferase)
- ITGB5 (integrin subunit beta 5)
- GLRX (glutaredoxin)
- DUSP5 (dual specificity phosphatase 5)
- CD9 (CD9 molecule)
- MMP9 (matrix metallopeptidase 9)
- 1060P11.3
- SERPINE1 (serpin family E member 1)
- AKT3 (AKT serine/threonine kinase 3)
- THSD7A (thrombospondin type 1 domain containing 7A)
- LXN (latexin)
- PLCB1 (phospholipase C beta 1)
- TFPI (tissue factor pathway inhibitor)
- OXA1L (OXA1L mitochondrial inner membrane insertase)
- S100A9 (S100 calcium binding protein A9)
- RNASE1 (ribonuclease A family member 1, pancreatic)
- ANK3 (ankyrin 3)
- ZMAT3 (zinc finger matrin-type 3)

Decreased expression (25):
- GSTA1 (glutathione S-transferase alpha 1)
- EBP (EBP cholestenol delta-isomerase)
- HMOX1 (heme oxygenase 1)
- SKP2 (S-phase kinase associated protein 2)
- KDELR3 (KDEL endoplasmic reticulum protein retention receptor 3)
- SPINK1 (serine peptidase inhibitor Kazal type 1)
- PDZK1 (PDZ domain containing 1)
- PLA2G2A (phospholipase A2 group IIA)
- DDIT4 (DNA damage inducible transcript 4)
- CCNA2 (cyclin A2)
- CTSE (cathepsin E)
- SERPINA1 (serpin family A member 1)
- DHRS2 (dehydrogenase/reductase 2)
- MN1 (MN1 proto-oncogene, transcriptional regulator)
- SC5D (sterol-C5-desaturase)
- SCD (stearoyl-CoA desaturase)
- SORL1 (sortilin related receptor 1)
- CPB1 (carboxypeptidase B1)
- MCAM (melanoma cell adhesion molecule)
- PIR (pirin)
- ZNF395 (zinc finger protein 395)
- LPL (lipoprotein lipase)
- HMGCS1 (3-hydroxy-3-methylglutaryl-CoA synthase 1)
- TLK2 (tousled like kinase 2)
- PHGDH (phosphoglycerate dehydrogenase)
